# CPC020 A375 6H-BRD-K79390395-10.0

Organism: Homo sapiens
Source: Enrichr library LINCS L1000 Chem Pert
Set type: genes differentially expressed after treatment with a drug or compound
Resource: https://clue.io/

Up-regulated or higher (126):
- ABHD2 (abhydrolase domain containing 2, acylglycerol lipase)
- ADAMTS8 (ADAM metallopeptidase with thrombospondin type 1 motif 8)
- ADCY2 (adenylate cyclase 2)
- ADCYAP1 (adenylate cyclase activating polypeptide 1)
- ADH5 (alcohol dehydrogenase 5 (class III), chi polypeptide)
- ADRA1A (adrenoceptor alpha 1A)
- AFF1 (ALF transcription elongation factor 1)
- AGO2 (argonaute RISC catalytic component 2)
- AHCYL2 (adenosylhomocysteinase like 2)
- AKAP8L (A-kinase anchoring protein 8 like)
- AKAP9 (A-kinase anchoring protein 9)
- ALDH3A2 (aldehyde dehydrogenase 3 family member A2)
- APOE (apolipoprotein E)
- APOOL (apolipoprotein O like)
- ASRGL1 (asparaginase and isoaspartyl peptidase 1)
- ATOSB (atos homolog B)
- AURKA (aurora kinase A)
- BAX (BCL2 associated X, apoptosis regulator)
- BSPRY (B-box and SPRY domain containing)
- C11orf71 (chromosome 11 open reading frame 71)
- C5 (complement C5)
- CALU (calumenin)
- CAP2 (cyclase associated actin cytoskeleton regulatory protein 2)
- CBLL1 (Cbl proto-oncogene like 1)
- CCDC59 (coiled-coil domain containing 59)
- CCL25 (C-C motif chemokine ligand 25)
- CCND1 (cyclin D1)
- CD44 (CD44 molecule (IN blood group))
- CFH (complement factor H)
- CLCNKB (chloride voltage-gated channel Kb)
- CNMD (chondromodulin)
- CNOT3 (CCR4-NOT transcription complex subunit 3)
- CNOT8 (CCR4-NOT transcription complex subunit 8)
- COCH (cochlin)
- CTF1 (cardiotrophin 1)
- CTRB2 (chymotrypsinogen B2)
- CYP2W1 (cytochrome P450 family 2 subfamily W member 1)
- DICER1 (dicer 1, ribonuclease III)
- DMWD (DM1 locus, WD repeat containing)
- DOCK9 (dedicator of cytokinesis 9)
- DTL (denticleless E3 ubiquitin protein ligase adapter)
- DTNA (dystrobrevin alpha)
- DVL1 (dishevelled segment polarity protein 1)
- EHD2 (EH domain containing 2)
- ERG (ETS transcription factor ERG)
- FAM234B (family with sequence similarity 234 member B)
- FGA (fibrinogen alpha chain)
- FOXC2 (forkhead box C2)
- GINS3 (GINS complex subunit 3)
- GTF2H2B (general transcription factor IIH subunit 2B (pseudogene))
- HACL2 (2-hydroxyacyl-CoA lyase 2)
- HAVCR1 (hepatitis A virus cellular receptor 1)
- HIGD1B (HIG1 hypoxia inducible domain family member 1B)
- HMGA2 (high mobility group AT-hook 2)
- HNF4G (hepatocyte nuclear factor 4 gamma)
- HNRNPA3 (heterogeneous nuclear ribonucleoprotein A3)
- HOMER2 (homer scaffold protein 2)
- HSD17B11 (hydroxysteroid 17-beta dehydrogenase 11)
- HSP90B1 (heat shock protein 90 beta family member 1)
- HSPH1 (heat shock protein family H (Hsp110) member 1)
- IER3IP1 (immediate early response 3 interacting protein 1)
- IFI44L (interferon induced protein 44 like)
- IFNGR1 (interferon gamma receptor 1)
- IGHM (immunoglobulin heavy constant mu)
- IL16 (interleukin 16)
- IL22RA1 (interleukin 22 receptor subunit alpha 1)
- IL27RA (interleukin 27 receptor subunit alpha)
- IL6ST (interleukin 6 cytokine family signal transducer)
- ITGA2B (integrin subunit alpha 2b)
- KAT8 (lysine acetyltransferase 8)
- KCNJ12 (potassium inwardly rectifying channel subfamily J member 12)
- KIF15 (kinesin family member 15)
- KNL1 (kinetochore scaffold 1)
- LAP3 (leucine aminopeptidase 3)
- MELK (maternal embryonic leucine zipper kinase)
- MNAT1 (MNAT1 component of CDK activating kinase)
- NABP1 (nucleic acid binding protein 1)
- NPHP4 (nephrocystin 4)
- NPM1 (nucleophosmin 1)
- NPM3 (nucleophosmin/nucleoplasmin 3)
- NPTN (neuroplastin)
- NPTX1 (neuronal pentraxin 1)
- NR0B1 (nuclear receptor subfamily 0 group B member 1)
- NR0B2 (nuclear receptor subfamily 0 group B member 2)
- NR4A3 (nuclear receptor subfamily 4 group A member 3)
- NREP (neuronal regeneration related protein)
- NRG1 (neuregulin 1)
- NUDT21 (nudix hydrolase 21)
- OR10H2 (olfactory receptor family 10 subfamily H member 2)
- OR10H3 (olfactory receptor family 10 subfamily H member 3)
- PHKB (phosphorylase kinase regulatory subunit beta)
- PLCE1 (phospholipase C epsilon 1)
- POLD4 (DNA polymerase delta 4, accessory subunit)
- PPP2R2D (protein phosphatase 2 regulatory subunit Bdelta)
- PRCP (prolylcarboxypeptidase)
- PRKAA2 (protein kinase AMP-activated catalytic subunit alpha 2)
- PRPH (peripherin)
- PRPSAP2 (phosphoribosyl pyrophosphate synthetase associated protein 2)
- PSIP1 (PC4 and SRSF1 interacting protein 1)
- PSMA7 (proteasome 20S subunit alpha 7)
- PTK2B (protein tyrosine kinase 2 beta)
- PTPN21 (protein tyrosine phosphatase non-receptor type 21)
- PTPN22 (protein tyrosine phosphatase non-receptor type 22)
- PYY (peptide YY)
- RGS9 (regulator of G protein signaling 9)
- RITA1 (RBPJ interacting and tubulin associated 1)
- SHTN1 (shootin 1)
- SMC1A (structural maintenance of chromosomes 1A)
- SULT1E1 (sulfotransferase family 1E member 1)
- SYNGR3 (synaptogyrin 3)
- SYTL2 (synaptotagmin like 2)
- TALDO1 (transaldolase 1)
- TANC2 (tetratricopeptide repeat, ankyrin repeat and coiled-coil containing 2)
- TCERG1 (transcription elongation regulator 1)
- TCP10L3 (t-complex 10 like 3 (pseudogene))
- TGFB2 (transforming growth factor beta 2)
- TGOLN2 (trans-golgi network protein 2)
- TRPM3 (transient receptor potential cation channel subfamily M member 3)
- UBE3B (ubiquitin protein ligase E3B)
- UBQLN2 (ubiquilin 2)
- ULK2 (unc-51 like autophagy activating kinase 2)
- UTP14A (UTP14A small subunit processome component)
- WASHC3 (WASH complex subunit 3)
- ZBTB35 (zinc finger and BTB domain containing 35)
- ZNF512B (zinc finger protein 512B)
- ZNF586 (zinc finger protein 586)

Down-regulated or lower (97):
MAPKAPK2, SLC35F2, ALDOA, CNOT4, CHIC2, DDX5, CROCCP3, ADM, EPHA3, CPNE6, FKBP4, GP2, FOXK2, OXCT1, GGNBP2, ASB1, INPP1, ESS2, ARHGAP25, NPRL2, DUSP3, GUK1, MAP4K4, RECK, STAT5B,
ANO3, LSR, HROB, CFLAR, BPIFA1, CD47, DAXX, FAM149B1, CCL5, CCL18, DAG1, BHLHE40, BABAM2, HLA-DMA, JMJD6, EPHB1, GRB10, GCAT, ATP6V0C, EHMT1, FZD7, CACNB1, CXCL12, BID, AMACR,
BTC, EBP, DYNLL1, EGFR, GRB14, CMKLR1, CRB1, KLF9, COL10A1, CDC27, CLEC1B, POP4, ALOX5AP, CYP3A5, CASP3, BAD, METRN, ECEL1, ATXN7L1, CDK10, SCP2, ACSBG1, CARMIL1, NUS1P3, APPBP2,
ADCY9, CCL13, TSPAN3, CD63, AICDA, LYRM1, ARL3, ALDH9A1, CABIN1, OXA1L, ARF4, FAM184A, CREBL2, GINS2, FIRRM, GPAA1, TIMM17B, TJP1, PSME2, FEZ2, AGK, NALF2
